# BRD-A18579359_wiskostatin_HA1E_24.0_h_10.0_um

Organism: Homo sapiens
Source: Harmonizome dataset LINCS L1000 CMAP Signatures of Differentially Expressed Genes for Small Molecules
Set type: small molecule perturbation
Association: gene-small molecule associations by differential expression of gene following small molecule perturbation
Measurement: gene expression by L1000 assay

Increased expression (120):
ISG15, IFI6, FTH1, DPYSL2, USP18, TRIM14, PSMB9, NPC2, IFITM2, TRIM22, GNPDA1, FADS1, HLA-C, FDPS, GREM1, PYCARD, ITGB5, HLA-F, HMOX1, ASAH1, N4BP2L1, MAN1A1, ACAT2, NEU1, IFI44L,
SDC1, CDH11, CD52, GRN, PLA2G4A, CYP51A1, BST2, IFI30, BANK1, OAS2, OAS1, ARMCX1, CLGN, HERC5, IFIH1, TPP1, LAMP2, ZBTB18, TMSB15A, TPBG, IFIT1, IFITM3, LY6E, SFRP4, LAP3,
RSAD2, RAB31, IFI35, NPY1R, TUBB6, SQLE, HEXB, HMGCS1, SPATS2L, SCD, LSS, RAB29, IRS2, MMP2, FZD5, INSIG1, MTSS1, GSN, ANOS1, H1-0, IFITM1, IRF9, UBE2L6, TM7SF2, PCP4,
SERPINI1, IRF7, STAT1, SPINT2, TAP1, HERC6, CTSD, SQSTM1, PTPRK, CHI3L1, CTSK, SP110, DDX60, LDLR, ACP5, OAS3, HLA-B, HLA-G, RIGI, IFI27, XAF1, NMU, THEMIS2, MX2, MX1,
EBP, EIF2AK2, DHCR24, MDK, GJA1, IFI44, RRAGD, MSMO1, EPHX1, REEP1, IDI1, PEG10, CLU, DBI, PLSCR1, AQP3, ISG20, 1060P11.3, LAMP3, IFIT3

Decreased expression (35):
- ADA (adenosine deaminase)
- ADD3 (adducin 3)
- ADM (adrenomedullin)
- ANPEP (alanyl aminopeptidase, membrane)
- ARHGDIB (Rho GDP dissociation inhibitor beta)
- CCL2 (C-C motif chemokine ligand 2)
- CDH2 (cadherin 2)
- CREB3L2 (cAMP responsive element binding protein 3 like 2)
- CXCL1 (C-X-C motif chemokine ligand 1)
- CXCL8 (C-X-C motif chemokine ligand 8)
- DDX21 (DExD-box helicase 21)
- DLC1 (DLC1 Rho GTPase activating protein)
- EDN1 (endothelin 1)
- EIF5A (eukaryotic translation initiation factor 5A)
- EMP1 (epithelial membrane protein 1)
- EMX2 (empty spiracles homeobox 2)
- EPHA3 (EPH receptor A3)
- F3 (coagulation factor III, tissue factor)
- FKBP14 (FKBP prolyl isomerase 14)
- GPRC5A (G protein-coupled receptor class C group 5 member A)
- HOXB7 (homeobox B7)
- IGFBP3 (insulin like growth factor binding protein 3)
- LAMB1 (laminin subunit beta 1)
- LEF1 (lymphoid enhancer binding factor 1)
- LOX (lysyl oxidase)
- NFKBIA (NFKB inhibitor alpha)
- NID2 (nidogen 2)
- NPR3 (natriuretic peptide receptor 3)
- PCCB (propionyl-CoA carboxylase subunit beta)
- PRSS21 (serine protease 21)
- SERPINE1 (serpin family E member 1)
- TNFAIP3 (TNF alpha induced protein 3)
- TUBB2A (tubulin beta 2A class IIa)
- YME1L1 (YME1 like 1 ATPase)
- YWHAE (tyrosine 3-monooxygenase/tryptophan 5-monooxygenase activation protein epsilon)
